Up-regulated Genes In Dorsal Root Ganglia Of Dox Treated FRDAkd Vs WT Mice At 20 Wk GSE98790
Mus musculus, Enrichr library HDSigDB Mouse 2021

Study: GSE98790
Set type: gene signatures collected for Huntington's disease research
Resource: https://www.hdinhd.org/

Genes (9):
- C1qc (complement component 1, q subcomponent, C chain)
- Emid1 (EMI domain containing 1)
- Gpnmb (glycoprotein (transmembrane) nmb)
- Mmp12 (matrix metallopeptidase 12)
- Mmp2 (matrix metallopeptidase 2)
- Ms4a7 (membrane-spanning 4-domains, subfamily A, member 7)
- P2ry14 (purinergic receptor P2Y, G-protein coupled, 14)
- Steap4 (STEAP family member 4)
- Trem2 (triggering receptor expressed on myeloid cells 2)
